Organism: Mus musculus
Source: Enrichr library Gene Perturbations from GEO
Set type: genes differentially expressed after knockdown, knockout, mutation or overexpression of the named gene
Resource: http://www.ncbi.nlm.nih.gov/geo/

Up-regulated or higher (380):
1200015M12Rik 1200016E24RIK 6430706D22Rik Abcd2 Abhd1 Acacb Ackr1 Acot3 Acot4 Adam10 Adap2 Adat2 Adhfe1 Adi1 Afm Agl Ahctf1 AI464131 Aif1 Akr1d1 Aldh1a7 Aldh1b1 Alox5ap Amdhd1 Ankrd44
Ap4m1 Apcs Apoa4 Aqp8 Arap2 Arhgap24 Arhgap5 Arhgap6 Arhgef18 Asic5 Atm Atp11a AU020206 Avpr1a B3galnt1 BC018473 BC089597 Bche Bckdhb Bclaf1 Bmal1 Ca14 Ca2 Ca8 Camk1d
Cavin2 Ccdc80 Ccl5 Ccl9 Ccna2 Ccnb2 Ccnd1 Cd1d1 Cd207 Cd52 Cd68 Cda Cdc50a Cdh1 Cdh2 Cdk1 Cdt1 Celsr1 Cenpa Ces1d Ces1g Cetn2 Cfap20 Cfh Chac2
Chka Cited2 Clasp2 Clec1b Clpx Cmtm8 Col15a1 Col1a2 Col3a1 Cox18 Cox6b2 Cptp Crtap Csrp1 Ctla2b Ctsa Ctsc Ctse Ctsf Cxcl12 Cyb561 Cyba Cybb Cyp2b9 Cyp2c38
Cyp2c39 Cyp2g1 Cyp3a13 Cyp4a10 Cyp4a14 Cyp4a31 Cyp4f16 Cyp7a1 D17H6S56E-5 D18ERTD232E Dag1 Dapk1 Ddc Ddit4 Dennd2b Derl3 Dhcr7 Dhfr Dhrs3 Dsp Dusp14 E430024C06RIK Ebpl Egr1 Ehd3
Elovl5 Emc10 Enpep Enpp1 Eola1 Erdr1x Eva1a Evi2a Fabp5 Fam107b Fam89a Fkbp5 Flvcr2 Fmo3 Fut8 Gabrb1 Gas2 Gas6 Gbe1 Gbp2b Gbp3 Gbp7 Gclc Rgs16 Gldc
Gm3579 GM3601 Gm4354 Gm7334 Gm7536 Gnb1 Gprasp1 Grk5 H2-L H2-Q6 H2-Q7 H2-T23 H2ac23 Hacl1 Hba-a2 Hbb-b1 Hexb Hgfac Hmgb2 Hmgn2-ps1 Homer2 Hsd17b6 Hsd3b2 Htatip2 Hyal1
Hycc1 Iah1 Ido2 Ifi202b Ifi203 Ifi27l2a Ifi44 Ifi44l Ifitm1 Igfals Igfbp1 Igfbp2 Igtp Il18bp Il6ra Insig2 Isyna1 Itgb2 Kdm2b Klf10 L3hypdh Laptm4b Lcn2 Leap2 Lgals3
Lgals3bp Lgals4 Lig1 Lipa Lmo2 Lnx1 Lnx2 Lppos Lrrc40 Lum Ly6a Ly86 Lyplal1 Lyrm2 Map2k6 Gck Marco Mki67 Mmd2 Mmp14 Mocs1 Mospd2 Ms4a6c Mst1 Mta1
N4bp2l1 Nav2 Nckap1l Ndrg1 Net1 Nfil3 Niban2 Nnt Noazfp Nsdhl Nt5c3 Nt5e Ntf3 Nucb2 Nudt16 Nup160 Nup210 Oasl2 Orm2 Orm3 Oser1 Osgin1 Pacrgl Paip2 Pam
Papss1 Pdgfc Pdk1 Pdk4 Pdzrn3 Pex11a Pik3ca Pkm Plac8 Plin5 Pm20d1 Pnkp Poldip3 Pop4 Prg4 Prlr Cap1 Prtn3 Prxl2b Prxl2c Pter Ptgr1 Ptgs1 Ptprc Qpct
Rab30 Rab3ip Rac2 Rassf5 Rbp1 Rcan2 Rcsd1 Rdh9 Retsat Rev1 Rgs5 Rhod Rhoj Rnf103 Rnf225 Rpl17 Rrm2 Rtn4 Rusc2 S100a8 S1pr5 Saa3 Sae1 Sall1 Sbk1
Cd36 Scpep1 Sdc1 Sdc4 Sdf2l1 Sec14l4 Serpina3g Serpina3m Serpina6 Spp1 Sh3bgrl2 Shisa5 Ski Slc13a3 Slc16a1 Slc16a7 Slc22a26 Slc22a27 Slc26a1 Slc39a8 Slc3a1 Slc45a3 Slc46a3 Smoc1 Snhg5
Snhg6 Socs2 Sod3 Xdh Sparc Spsb4 Stat5a Stmn1 Tab2 Tceal8 Me1 Tcim Tenm3 Tent5c Tfam Tfb2m Tfcp2 Tff3 Tgfbi Tgtp1 Themis2 Tk1 Tm6sf2 Tmem150a Tmem176a
Tmem250 Tmem37 Tmem98 Tmsb4x Tnfaip2 Tox Trim2 Tspan12 Tstd1 Tuba1b Tubb5 U2surp Ubc Ube2c Ube2r2 Vegfb Vnn1 Vnn3 Vsig4 Wasf2 Wdr62 Wrnip1 Xlr4c Zc3h18 Zfp292
Zfp386 Zfp868 Zfp960 Zng1 Zranb2

Down-regulated or lower (220):
Slc25a51, Mlh1, Slco1a1, Usp2, Slc30a7, Inhbe, Crygn, Pde4b, Socs3, Dbp, Susd4, Thrsp, Csad, Tgds, Ptp4a1, Lrrfip2, Mtmr7, Ugt2b1, LOC100504952, Parp3, Scd1, Clta, Dnase2a, Atraid, Bkgd,
Tmem267, 1810055G02Rik, Ihh, Obp2a, Htr5b, Abcc2, Gas5, Abcb10, Cadm4, Tmem121, Stip1, Zfp445, Arpc5, Nit1, Sds, Omd, Nme6, Mgmt, Ces2c, Creld2, Cyth1, Npr2, S100g, Agrp, Plk3,
Plekhb2, Ephx2, Serpina12, Alas1, Mafb, Ugt2b38, Fabp2, Slc15a4, Nr1d1, Pttg1, Farp1, Hsph1, Nrg4, Sardh, Slc1a2, Map7d1, Mif4gd, Zfp865, Or52b1, Ltbp4, Gabrb2, Ppp1r10, Noct, Tifa, D2Ertd127e,
Junb, Tcea3, Hsd3b5, Etfbkmt, Hamp, Cyp4a12a, Stard4, Stbd1, Plekhb1, Slc30a5, Ntng2, Tbcel, Ccl27b, Stk25, Pikfyve, Slc41a1, Sftpb, Ces2a, BC024137, Atox1, Glo1, Echdc2, H2bc27, Bik, Kcnk5,
Mcm10, Cyp2c37, Tbrg1, Fez1, 1810009A15Rik, H2-T24, Cela1, Dgka, Gys2, Mrps31, Rapgef4, Ada, Fbxo2, Hsd3b3, Ifi209, Gsta4, Tfap2b, Hspa5, Glyctk, Sytl1, Ankrd33b, Ccl27al, Cd300ld, Gnat1, BC021614,
Mme, Dctn3, Cyp7b1, Ifrd2, Gsta1, Kmo, Ago2, Aadac, Slc25a25, Tmem19, Ppara, Ackr4, Atf6, Bpnt1, Daglb, Srm, Ppm1m, Gdf15, Elovl3, Cyp2d9, Sorbs3, Gadd45g, Cmya5, Gstm2, Unc13b,
Snhg11, Habp4, Sec23b, Hprt1, Gpcpd1, Gstt3, Gsta2, Acyp2, Or52e15, Gstm3, Selenbp1, Nat8, Tns2, C6, Arhgef10, Emilin3, Cyp2c50, Gmppb, Amy1, Ifi205, Klf2, Mettl23, Zfp30, Sstr2, Ldb3,
Aadat, 9130401M01Rik, Fgf21, Got1, Tspan32, GM19491, Sucnr1, Bid, Tpmt, Pi4k2a, Rasal2, Igk-V1, Asns, Onecut1, Rnase2a, Rasgrf2, Rnd3, Cxcl1, Moxd1, Dct, Gnmt, Bcl3, Hsd17b13, Steap4, Rsph9,
Serpine2, Slc38a2, Pdcd1, Cyp2c54, Myo7b, Cyp2c29, Comt, Cyp2c55, Sec24d, Sel1l3, Irak4, Abcc3, Rps27rt, Alas2, Cdk2ap2, Sec13, Fhl3, Nr1i3, Lhx5, Il1r1

Gene set: Nr1i3 KO mouse GSE40120 sample 3054
Study: GSE40120
